Gene list: CPC006 NCIH1694 6H-bx-795-10.0
Species: Homo sapiens
Database: Enrichr library LINCS L1000 Chem Pert
Set type: genes differentially expressed after treatment with a drug or compound
Resource: https://clue.io/

Up-regulated or higher (50):
- TRIM13 (tripartite motif containing 13)
- EIF4B (eukaryotic translation initiation factor 4B)
- DNTTIP2 (deoxynucleotidyltransferase terminal interacting protein 2)
- FAM20B (FAM20B glycosaminoglycan xylosylkinase)
- ITGA2B (integrin subunit alpha 2b)
- ALDH18A1 (aldehyde dehydrogenase 18 family member A1)
- DGKG (diacylglycerol kinase gamma)
- ATP6V0A2 (ATPase H+ transporting V0 subunit a2)
- ITCH (itchy E3 ubiquitin protein ligase)
- UBAP2L (ubiquitin associated protein 2 like)
- ABI2 (abl interactor 2)
- FOXN1 (forkhead box N1)
- AAK1 (AP2 associated kinase 1)
- ARL4C (ARF like GTPase 4C)
- IL6ST (interleukin 6 cytokine family signal transducer)
- EHD2 (EH domain containing 2)
- ITGB4 (integrin subunit beta 4)
- LOC100508797
- ADRB2 (adrenoceptor beta 2)
- CLU (clusterin)
- LMX1B (LIM homeobox transcription factor 1 beta)
- EIF1AX (eukaryotic translation initiation factor 1A X-linked)
- TCF3 (transcription factor 3)
- LPAL2 (lipoprotein(a) like 2 (pseudogene))
- LIG3 (DNA ligase 3)
- RTN3 (reticulon 3)
- JUN (Jun proto-oncogene, AP-1 transcription factor subunit)
- AMDHD2 (amidohydrolase domain containing 2)
- FUBP1 (far upstream element binding protein 1)
- TNFAIP8 (TNF alpha induced protein 8)
- CYP2E1 (cytochrome P450 family 2 subfamily E member 1)
- YIPF1 (Yip1 domain family member 1)
- ATAD2 (ATPase family AAA domain containing 2)
- CYP4A11 (cytochrome P450 family 4 subfamily A member 11)
- ZBTB35 (zinc finger and BTB domain containing 35)
- HEATR1 (HEAT repeat containing 1)
- HARS1 (histidyl-tRNA synthetase 1)
- DRD3 (dopamine receptor D3)
- MAB21L1 (mab-21 like 1)
- KCNN4 (potassium calcium-activated channel subfamily N member 4)
- NR0B1 (nuclear receptor subfamily 0 group B member 1)
- PRNP (prion protein (Kanno blood group))
- ADSL (adenylosuccinate lyase)
- ARSD (arylsulfatase D)
- NR0B2 (nuclear receptor subfamily 0 group B member 2)
- ATP2B2 (ATPase plasma membrane Ca2+ transporting 2)
- ANO10 (anoctamin 10)
- BTK (Bruton tyrosine kinase)
- PGRMC1 (progesterone receptor membrane component 1)
- LIMCH1 (LIM and calponin homology domains 1)

Down-regulated or lower (65):
ABHD2, ABHD5, ACAA2, ADAM17, AKAP9, AKR1C1, AKT3, ANK2, ANKRD12, ARHGAP33, ARID4B, ARL2BP, ATP6V0E1, ATP8B2, ATP9A, BABAM2, BCAT2, BICD2, BIRC7, BNC2, CACNA1G, CALCRL, CAPN6, CD24, CD40,
CD81, CDC14B, CEP85, CEP97, CIAPIN1, CLEC7A, CLN3, CROCCP3, CRYGB, CYP51A1, DAXX, DBP, DENR, DLEC1, EEF1A1, EIF5A, EP300, ERG, FAT1, FOXG1, FZD7, GMDS, HBB, IGF1R, IL1B,
MAN2B1, NPR2, NRCAM, OXCT1, PIK3R3, PPIG, PRUNE1, SIRT3, TAF7L, TBC1D16, TIAM1, TM4SF1, TRIB1, ZC3H7B, ZSCAN12
